Organism: Mus musculus
Source: Enrichr library Gene Perturbations from GEO
Set type: genes differentially expressed after knockdown, knockout, mutation or overexpression of the named gene
Resource: http://www.ncbi.nlm.nih.gov/geo/

Up-regulated or higher (291):
1700023H06Rik, 1700030K09Rik, 1700064N11Rik, 2010204K13Rik, 2310040G07Rik, 2310045N14Rik, 2610027H17Rik, 2610306M01Rik, 2900046L07Rik, 4432414F05Rik, 4633401B06Rik, 4930470P17Rik, 4930513N20Rik, 4930588G05Rik, 4933405O20Rik, 5230400M03Rik, 5330406M23Rik, 5730416O20RIK, 5730507C01Rik, 6030422H21Rik, 6430537I21Rik, 9030404E10Rik, 9330159M07Rik, 9430091N11Rik, 9530086O07Rik,
A130001G05Rik, A130019P10Rik, A930018M24Rik, Abca8b, Abhd1, Acvr2b, Adam22, Adamtsl3, AI449212, AI506816, AI594671, AI956758, Akr1c14, Aldh9a1, Amph, Angptl4, Ankrd1, Anxa13, Ap4m1, Aqp4, Arsk, Art5, Asb15, Atp8b1, AU020206,
AW112010, BC048507, Bcl2l11, Bdnf, Bhlhe40, Bmp10, Bmp4, C76555, C79242, C80998, Casp4, Ccdc85b, Ccl11, Ccl12, Ccnb1ip1, Cebpd, Cenpf, Chac1, Chek2, Ciart, Cilp2, Cited2, Clec10a, Clybl, Cnksr3,
Cpeb1, Cpm, Cry2, Ctsk, Cux2, Cyb5d2, Cys1, D130084N16Rik, D2hgdh, D7Wsu130e, D830039M14Rik, Dbp, Depp1, Dglucy, Dhtkd1, Dtx3, E030016H06Rik, Egflam, Eif4ebp1, Hlf, Ephx1, Epor, Esm1, Etfbkmt, Fam76a,
Fbp2, Fbxo32, Fgf11, Fgf13, Gabra3, Galnt15, Gdpd3, Gemin4, Ginm1, Gja5, Gk5, Gm11783, Gm13187, Gm14226, GM19888, Gm20747, Gm20777, Gm2897, Gm3373, Gm4354, Gpam, Gpcpd1, Gpld1, Gpr68, Gpr75,
Grm1, Gsg1l, Gsn, Gstt1, Gstt2, H2bc18, Hamp, Hrct1, Hyal1, Ifi204, Ifi211, Ifit2, Ifit3, Ifitm1, Ifitm10, Ighg1, Il15, Iqgap1, Itpripl2, Jarid2, Jchain, Kcna5, Kcnk2, Klf10, Klf11,
Klhdc8b, Klhl17, Klra3, Krt222, Krt79, Lbh, Lclat1, Lnx1, LOC552902, LOC552911, Lonrf1, Lrrn4cl, Ly6e, Man2a1, Map3k7cl, Mark1, Max, Mbd2, Megf8, Micu2, Mmp11, Mmp3, Mnat1, Mndal, Mrap2,
Mt2, Mthfd1l, Mtm1, Mtr, Mylk4, Nanp, Nav3, Nmnat1, Nmrk2, Npm3-ps1, Nr1d2, Nrep, Nsmce1, Nudt21, Pabpc1, Pcdh20, Pced1b, Pdcd4, Pdcd5-ps, Pde7a, Per1, Per2, Per3, Pfkfb1, Phka2,
Phxr4, Pi4kb, Picalm, Pik3c3, Pik3ip1, Pim3, Pkd2l2, Plac8, Pnpla7, Pnpo, Ppbp, Ppp1r10, Ppp1r21, Prex2, Prkce, Prlr, Prrg1, Prss22, Psg28, Psmc3ip, Ptprm, Pxmp2, Rab19, Rab5c, Rap1gap,
Rara, Rbm45, Rbm48, Rgs18, Rgs2, Rhobtb1, Rit1, Rmnd1, Rnaseh2b, Rnf122, Rpl17, Ryr2, Ryr3, S100a9, Saxo4, Scarb2, Scn4b, Serpinb6b, Sft2d3, Shld1, Shroom3, Slc25a33, Slc30a6, Slc38a1, Slc38a6,
Smco4, Sned1, Sparcl1, St8sia4, Stbd1, Suox, Synj2, Synm, Taf7, Tal1, Tars1, Tbx2, Tef, Tiaf2, Tmem181b-ps, Tmem86a, Tnfaip8l1, Tslp, Tspan4, Tspyl5, Ttc22, Ttc27, Ttc8, Txlnb, Txnip,
Ucp3, Unc45bos, Usp54, Vps41, Vwc2, Wee1, Wipf3, Xlr3b, Xlr4c, Yae1d1, Ypel5, Zfp30, Zfp600, Zfp612, Zfp626, Zfp979

Down-regulated or lower (309):
1110018F16Rik, 1200015M12Rik, 1700018L02Rik, 2200002D01Rik, 2610005L07Rik, 3930401B19Rik, 4930406D14Rik, 4930503L19Rik, 6030442H21Rik, 6820431F20Rik, 8030447M02Rik, 9430011C21Rik, 9430047G12Rik, 9530053H05Rik, 9630019E01Rik, AA408456, Abra, Acp5, Acta1, Actc1dt, Actg2, Actn3, Ada, Adamts15, Adamtsl2,
Adig, Adipoq, Ahsp, AI256396, Akr1e1, Alas2, Ampd1, Amy1, Ankrd29, Ankrd9, Anks1, Apoc1, Aqp1, Armh4, Arxes2, Bnc1, Atf3, Atp2a1, AU021128, Bambi, BB144871, BC027231, Bcl6, Bdh1, Bex1,
Blnk, Bmal1, Bpifa1, Btg2, Bud13, C130057M05Rik, C330006P03Rik, C77097, C8g, Ca3, Ca4, Cartpt, Ccl7, Ccl8, Cd1d1, Cdc37l1, Cdh11, Cdh22, Cdkn1a, Cdo1, Cds1, Ceacam1, Ceacam2, Cebpa, Cfap96,
Cfd, Chac2, Cidec, Cilp, Cited4, Cldn5, Clmp, Cnn1, Col1a1, Col3a1, Col5a3, Comp, Creb3l1, Crlf1, Cyfip2, Cyp26b1, Cyp2a5, Cyp2b10, Cyp2e1, Cyp2f2, D030041H20RIK, D130009B15Rik, D15Wsu126e, Dapk2, Dcstamp,
Dennd3, Dgkq, Dnaja1, Dnajb14, Dusp26, Dusp5, E430024C06RIK, Efhd1, Egr3, Eln, Enpp2, Fabp7, Fam78a, Fasn, Fcna, Foxs1, Fxyd7, G0s2, Gfpt2, Gfra3, Glt28d2, GM10083, Gm13889, Gm14326, Gm14399,
Gm14419, Gm14434, Gm15498, Gm1976, GM20004, Gm9895, Gm9983, Gnb3, Golt1b, Gpr22, Gpsm2, Gstp1, H19, H2bc21, Hal, Hbb-b2, Hdhd3, Hecw2, Heph, Heyl, Hk1, Hp, Hsbp1l1, Hspa1a, Hspa1b,
Hsph1, Ifi202b, Ifi27l2a, Ifna9, Igf1, Igfbp3, Igtp, Inka2, Iqgap2, Irf6, Irx4, Jun, Kcna1, Kcnk6, Klf4, Krt19, Kti12, Lcn2, Leng1, Leo1, Lilrb4a, Lims2, Llph, LOC100504841, LOC100505027,
Lrrn4, Lrg1, Ltbp2, Ltc4s, Map3k2, Map3k6, Mapk1ip1l, Mcf2l, Medag, Mettl21e, Mgst1, Miga2, Mpzl2, Msln, Mybpc1, Myh1, Myh2, Mylpf, Myo7a, Myocd, Myog, Myot, Neb, Nfil3, Nherf4,
Nipsnap3b, Noct, Npas2, Npy, Nr4a1, Nuak1, Oas2, Oasl2, Ormdl2, Padi4, Paqr4, Pde3b, Pde4d, Pgam1, Pirt, Pkdcc, Plbd1, Plekho1, Plin3, Pmepa1, Pnpla3, Poc5, Rbp4, Pon1, Popdc1,
Ppa1, Ppm1j, Ppp1r14a, Ppp1r3b, Prkar2b, Procr, Pvalb, Pygl, Rab40b, Rapgef3, Rasl10a, Rbfa, Rbis, Rbmxl2, Reg3g, Retn, Rhoj, Rhou, Rin3, Ripply3, Rpl22l1, Rsad2, Ryr1, Sacs, Samd12,
Scara3, Scd1, Scgb1a1, Scgb3a1, Scgb3a2, Sco2, Sema3g, Sema4c, Serpinb6a, Siah2, Sirt7, Slc10a4-ps, Slc15a2, Slc16a9, Slc22a1, Slc26a10, Slc41a3, Smim1, Smim20, Smtnl1, Xdh, Spata6l, Spon2, Srebf1, Srgn,
St8sia5, Stat2, Tcf15, Tgtp1, Thbs1, Thrsp, Ticam1, Timp4, Tlr13, Tmem119, Tmem45b, Tmem52, Tmprss13, Tnfrsf12a, Tnnc2, Tnni2, Tnnt3, Trp53i11, Tsacc, Tubb2a, Tubb2b, Tyw5, Ubtd2, Ucp1, Unc119b,
Upp1, Vgll3, Yipf4, Zbtb16, Zfp146, Zfp428, Zfp729a, Zfp770, Zgrf1

Set: Adora2a KO mouse GSE44363 sample 2472
Study: GSE44363
